CRCGN009_HEPG2_24H:B10
Homo sapiens, Harmonizome dataset Carcinogenome Chemical Perturbation Carcinogenicity Signatures

aramite 0.0 um perturbation at 24 h in HEPG2 (Carcinogenome)

Set type: small molecule perturbation
Association: gene-small molecule perturbation associations by differential expression of gene following small molecule perturbation
Measurement: gene expression by L1000 assay

Increased expression (34):
PPARG, ZFP36, PNKP, LCN2, SQOR, UBQLN2, NOTCH1, RELB, CHMP6, CIAO3, IKBKE, CCL2, MOK, NR1H2, ABHD4, CHN1, HSPA1A, MAP7, DIPK1A, RAB11FIP2, SFTPB, PRR15L, GSTZ1, TNIP1, CRK,
HOXC6, IFT57, TEX10, RNFT2, MTARC1, CTC1, LAMB3, ERCC1, SLC27A5

Decreased expression (27):
LDHD, DNAJA3, OXA1L, ZNF586, CDKN1B, TLCD3A, PCNA, MRPS2, CHMP4B, CCNB1, PEG10, CASP7, PDZD2, ADI1, ST6GALNAC2, FGFR4, MAPK13, GDF15, ACAA1, UGDH, PAM16, ROGDI, ATP6V1D, PTCD2, HMOX2,
NDEL1, SUPV3L1
